Organism: Mus musculus
Source: Enrichr library RummaGEO DrugPerturbations 2025
Set type: genes differentially expressed after treatment with a drug or compound
Resource: https://rummageo.com/

Up-regulated or higher (153):
A1cf, Acod1, Acvrl1, Adam19, Adgre1, Ahnak, Alox5ap, Anxa1, Anxa2, Aqp3, Batf2, Bcl2, C1qtnf6, C5ar1, Ca2, Cacnb3, Capn3, Cd101, Cd14, Cd47, Cd7, Cdk19, Cfb, Chi3l1, Chmp5,
Clec4d, Clec4e, Clec5a, Col15a1, Crbn, Creb1, Cxcl9, Cybb, Cyp1a1, Cyth4, Dck, Dcp2, Dhx58, Dhx9, Dnaaf11, Dnah8, Dpp4, Drc1, Emp1, Endod1, Etnk1, Fam20a, Fam3c, Fas, Fgl2,
Flt3l, Foxp3, Fpr1, Fpr2, Gata1, Glipr2, Glrx, Grap2, Hcar2, Hck, Herc6, Hp, IFI27L2, Igf2bp1, Igfbp4, Il12a, Il1b, Itgam, Itgb3, Jaml, KIAA2012, Kif1b, Klf2, Klhdc1, Lcn2,
Ldlrad4, Lgals3, Lpcat2, Lrrk2, Lta, Ltf, Lysmd2, Lzts2, Maf, Man1a, Mbnl1, Mefv, Mmp14, Msr1, Mturn, Myo6, Nacc2, Nek7, Neurl3, Nlrp3, Nmnat2, Nod1, Nt5e, Nxpe3, Pcsk1,
Pgpep1l, Pik3cd, Pla2g4f, Pla2g7, Pmepa1, Pou6f1, Prkar1b, Procr, Ptafr, Ptgs2, Rarg, Rasa3, Rasgrp2, Retreg1, Rigi, Rorc, S100a3, S100a8, S100a9, S1pr1, Samhd1, Sell, Serpini1, Sesn3, Sirpa,
Slamf8, Slc11a1, Slc16a10, Slc49a3, Slpi, Socs2, Spc25, St8sia1, Stat1, Syp, Sytl1, Taf13, Tbc1d4, Tlr1, Tmem71, Tnfaip2, Tnfrsf25, Tsc22d3, Ttc39b, Tyrobp, Uba7, Ube2h, Uhmk1, Upp1, Usp18,
Vamp5, Vim, ZNG1A

Down-regulated or lower (51):
Ackr3 Adad1 Dao Asdurf Baat Ccdc85b Cimip2a Clrn1 Cracr2b Dnali1 Doc2a Epb41l4a Fads6 Fam227b Farp1 Ghrh Gnb3 Hormad1 Hsbp1l1 Igfals Itih2 Kcnn2 Kdf1 Lhb Lsmem1
Mybpc3 Or10w1 Pln Rasl11a Zfp36 Rxfp3 Sack1e Sdk1 Serpind1 Slc27a2 Slc46a2 Slfnl1 Slurp1 Smim1 Spaca4 Spmip1 Srpk3 Stpg4 Synm Tgfa Tgm6 Tmem255a Tmem74b Tshr Vstm5
Zfp36l1

Gene set: GSE155087 2 V 3 GLUTAMINE MOUSE
Study: GSE155087
